OTS514_CHP-212
Homo sapiens, Harmonizome dataset Tahoe Therapeutics Tahoe 100M Perturbation Atlas

OTS514 perturbation in CHP-212 cell line (Tahoe Therapeutics)

Set type: drug perturbation
Association: gene-drug perturbation associations by differential expression of gene following drug perturbation
Measurement: gene expression by RNA-seq

Increased expression (100):
TRIO TLE4 IGF2 EEF1G TCF7L2 GREM2 PTPRK KLHL13 PTPRD SLIT2 PCDH9 LGR5 CDH10 BPTF NFAT5 EEF2 PLCB1 TMTC2 GLCCI1 LPP SIK3 SRRM2 AOPEP ZMIZ1 TIPARP
RNF213 JARID2 HELZ ADGRG6 ADGRL2 MYH9 REV3L GAB2 NFIB MEIS2 GATA3 FMN1 FOXO3 MED13 ZSWIM6 RUNX1 MYCN FHIT NPAS2 SMYD3 TNFRSF19 LSAMP PDE3A ARID5B PTEN
SCAF8 PRRC2C PDE10A ANTXR2 ADAMTS9 PHLDA1 TBX2 NRIP1 SPAG9 NUFIP2 MMP2 SLC16A3 PLEKHA5 USP22 GAPDH ENPP2 FXR1 PDGFRB CUL3 TENT5A AGAP1 MBNL1 NCOR2 RAD51B GPHN
CCNL1 PFKFB4 HERC1 PRKCA RUNX1T1 LRBA STOX2 CCAR1 NRP1 ZNF331 RALYL PTPRE WDFY3 RBM33 ARL15 CREBBP RNASEH2A DGKH PALLD CEMIP2 WAC IRS1 PDE4D AFF3 BABAM2

Decreased expression (100):
- DDX1 (DEAD-box helicase 1)
- AKAP12 (A-kinase anchoring protein 12)
- PTMA (prothymosin alpha)
- VIM (vimentin)
- HSPA5 (heat shock protein family A (Hsp70) member 5)
- HSP90AB1 (heat shock protein 90 alpha family class B member 1)
- CANX (calnexin)
- IGFBP3 (insulin like growth factor binding protein 3)
- IER3 (immediate early response 3)
- RPL23 (ribosomal protein L23)
- TIMP3 (TIMP metallopeptidase inhibitor 3)
- RPS24 (ribosomal protein S24)
- RPL31 (ribosomal protein L31)
- HSP90B1 (heat shock protein 90 beta family member 1)
- COL3A1 (collagen type III alpha 1 chain)
- SCG2 (secretogranin II)
- NPM1 (nucleophosmin 1)
- LPIN1 (lipin 1)
- RPL19 (ribosomal protein L19)
- RPS19 (ribosomal protein S19)
- GPC5 (glypican 5)
- TMSB10 (thymosin beta 10)
- TPT1 (tumor protein, translationally-controlled 1)
- ENO1 (enolase 1)
- MCL1 (MCL1 apoptosis regulator, BCL2 family member)
- MAP4 (microtubule associated protein 4)
- GOLGB1 (golgin B1)
- CENPF (centromere protein F)
- LRFN5 (leucine rich repeat and fibronectin type III domain containing 5)
- RHOBTB3 (Rho related BTB domain containing 3)
- RPS5 (ribosomal protein S5)
- FN1 (fibronectin 1)
- PNRC1 (proline rich nuclear receptor coactivator 1)
- NAP1L1 (nucleosome assembly protein 1 like 1)
- ATRNL1 (attractin like 1)
- CCDC47 (coiled-coil domain containing 47)
- LMNA (lamin A/C)
- ACBD3 (acyl-CoA binding domain containing 3)
- MAP1B (microtubule associated protein 1B)
- BCAT1 (branched chain amino acid transaminase 1)
- EGR1 (early growth response 1)
- ERRFI1 (ERBB receptor feedback inhibitor 1)
- RPLP1 (ribosomal protein lateral stalk subunit P1)
- SMURF2 (SMAD specific E3 ubiquitin protein ligase 2)
- RPL12 (ribosomal protein L12)
- ITPRID2 (ITPR interacting domain containing 2)
- RO60 (Ro60, Y RNA binding protein)
- RPS12 (ribosomal protein S12)
- ARL6IP1 (ARL6 interacting reticulophagy regulator 1)
- FAM13A (family with sequence similarity 13 member A)
- MARCHF6 (membrane associated ring-CH-type finger 6)
- RPS6 (ribosomal protein S6)
- THSD4 (thrombospondin type 1 domain containing 4)
- UBR5 (ubiquitin protein ligase E3 component n-recognin 5)
- MTPN (myotrophin)
- NPR2 (natriuretic peptide receptor 2)
- RSL1D1 (ribosomal L1 domain containing 1)
- RSF1 (remodeling and spacing factor 1)
- YWHAZ (tyrosine 3-monooxygenase/tryptophan 5-monooxygenase activation protein zeta)
- MAML2 (mastermind like transcriptional coactivator 2)
- RPL34 (ribosomal protein L34)
- EIF1 (eukaryotic translation initiation factor 1)
- CRH (corticotropin releasing hormone)
- DNM3 (dynamin 3)
- SRP72 (signal recognition particle 72)
- VCL (vinculin)
- RAD21 (RAD21 cohesin complex component)
- YBX1 (Y-box binding protein 1)
- IQGAP1 (IQ motif containing GTPase activating protein 1)
- PALM2AKAP2 (PALM2 and AKAP2 fusion)
- NUCKS1 (nuclear casein kinase and cyclin dependent kinase substrate 1)
- LIMS1 (LIM zinc finger domain containing 1)
- TTC17 (tetratricopeptide repeat domain 17)
- NFKB1 (nuclear factor kappa B subunit 1)
- RPS8 (ribosomal protein S8)
- TKT (transketolase)
- STAT1 (signal transducer and activator of transcription 1)
- KPNB1 (karyopherin subunit beta 1)
- RPL32 (ribosomal protein L32)
- RPLP0 (ribosomal protein lateral stalk subunit P0)
- HNRNPK (heterogeneous nuclear ribonucleoprotein K)
- RPL7A (ribosomal protein L7a)
- RPS27 (ribosomal protein S27)
- TNKS (tankyrase)
- TPI1 (triosephosphate isomerase 1)
- NPEPPS (aminopeptidase puromycin sensitive)
- STC1 (stanniocalcin 1)
- RPS14 (ribosomal protein S14)
- DTNA (dystrobrevin alpha)
- UBB (ubiquitin B)
- ASH1L (ASH1 like histone lysine methyltransferase)
- CALM2 (calmodulin 2)
- SUCO (SUN domain containing ossification factor)
- LARS1 (leucyl-tRNA synthetase 1)
- PJA2 (praja ring finger ubiquitin ligase 2)
- YWHAB (tyrosine 3-monooxygenase/tryptophan 5-monooxygenase activation protein beta)
- RPL38 (ribosomal protein L38)
- ITGB1 (integrin subunit beta 1)
- AHR (aryl hydrocarbon receptor)
- KCTD16 (potassium channel tetramerization domain containing 16)
